Set: 3hr buthionine sulfoximine
Species: Rattus norvegicus
Database: Enrichr library TG GATES 2020
Set type: genes differentially expressed in rat or human cells and tissues after a compound
Resource: https://toxico.nibiohn.go.jp/english/

Genes (37):
- Acvr1c (activin A receptor type 1C)
- Akap8l (A-kinase anchoring protein 8 like)
- Arsb (arylsulfatase B)
- Atf4 (activating transcription factor 4)
- Cdpf1 (cysteine rich, DPF motif domain containing 1)
- Cyp4a8 (cytochrome P450, family 4, subfamily a, polypeptide 8)
- Cyp7a1 (cytochrome P450 family 7 subfamily A member 1)
- Duoxa1 (dual oxidase maturation factor 1)
- Eif2ak1 (eukaryotic translation initiation factor 2 alpha kinase 1)
- Ets2 (ETS proto-oncogene 2, transcription factor)
- Fbxo33 (F-box protein 33)
- Grem2 (gremlin 2, DAN family BMP antagonist)
- H1f0 (H1.0 linker histone)
- Hdgf (heparin binding growth factor)
- Hspa13 (heat shock protein family A (Hsp70) member 13)
- Id2 (inhibitor of DNA binding 2)
- Ifi44l (interferon-induced protein 44-like)
- Kdm7a (lysine demethylase 7A)
- Marveld1 (MARVEL domain containing 1)
- Mbnl2 (muscleblind-like splicing regulator 2)
- MINUTE
- Msh3 (mutS homolog 3)
- P2rx7 (purinergic receptor P2X 7)
- Pdpk1 (3-phosphoinositide dependent protein kinase-1)
- Ppp3r1 (protein phosphatase 3, regulatory subunit B, alpha)
- Prpf4b (pre-mRNA processing factor 4B)
- Prps2 (phosphoribosyl pyrophosphate synthetase 2)
- Prss32 (protease, serine, 32)
- Ptpn12 (protein tyrosine phosphatase, non-receptor type 12)
- Sgk1 (serum/glucocorticoid regulated kinase 1)
- Taf5 (TATA-box binding protein associated factor 5)
- Tmem17 (transmembrane protein 17)
- TRIM30E-PS1
- Usp42 (ubiquitin specific peptidase 42)
- Xbp1 (X-box binding protein 1)
- Zbtb6 (zinc finger and BTB domain containing 6)
- Zfp281 (zinc finger protein 281)
